Organism: Homo sapiens
Source: Enrichr library LINCS L1000 Chem Pert
Set type: genes differentially expressed after treatment with a drug or compound
Resource: https://clue.io/

Up-regulated or higher (18):
ACTL7A, ADA, ADH5, ALG12, AMDHD2, APOE, ATP2B1, CST6, ESR1, HDGFL3, HEG1, IMPG1, LMX1B, MOCS2, NFIB, RASA1, RASGRF1, USP14

Down-regulated or lower (19):
- GOSR1 (golgi SNAP receptor complex member 1)
- UBE3C (ubiquitin protein ligase E3C)
- C2CD2 (C2 calcium dependent domain containing 2)
- OXCT1 (3-oxoacid CoA-transferase 1)
- GFI1B (growth factor independent 1B transcriptional repressor)
- TFDP1 (transcription factor Dp-1)
- CAPNS1 (calpain small subunit 1)
- ZC2HC1C (zinc finger C2HC-type containing 1C)
- ARIH2 (ariadne RBR E3 ubiquitin protein ligase 2)
- NQO2 (N-ribosyldihydronicotinamide:quinone dehydrogenase 2)
- GPATCH3 (G-patch domain containing 3)
- FMO2 (flavin containing dimethylaniline monoxygenase 2)
- ELF5 (E74 like ETS transcription factor 5)
- BCAR3 (BCAR3 adaptor protein, NSP family member)
- GNPDA1 (glucosamine-6-phosphate deaminase 1)
- CALM1 (calmodulin 1)
- MAP3K4 (mitogen-activated protein kinase kinase kinase 4)
- CDC14A (cell division cycle 14A)
- ASB1 (ankyrin repeat and SOCS box containing 1)

Gene set: CPC013 MCF7 24H-np-010914-10.0
